Organism: Homo sapiens
Source: Enrichr library LINCS L1000 Chem Pert
Set type: genes differentially expressed after treatment with a drug or compound
Resource: https://clue.io/

Up-regulated or higher (35):
PAM, EIF2S3, IL13RA1, OSBPL1A, CA12, NTS, SEPTIN10, PLPP2, TPGS2, SULT1C2, CTDSPL, LTA4H, LDB3, RDH11, TFPI, F12, SNAP25, IPO13, CXADR, STEAP1, COL9A2, SERPINA3, QPCT, IGFBP2, COL9A3,
SYT1, AGL, ALOX5AP, EIF5A, IDH2, SEPTIN2, TGFBR2, SERPINE2, TNNI2, SRPX

Down-regulated or lower (111):
ACKR3, ADM, ADO, ADRB2, APOLD1, ATF3, ATP6V1B2, AURKA, BAG3, BAMBI, BCL10, BHLHE40, BIRC3, BTG1, CBR3, CCNF, CDC25A, CDC42EP4, CDKN1B, CEBPA, CEBPB, CHSY1, CLDN4, COIL, DDIT4,
DKFZP586I1420, DNAJB1, DUSP10, DUSP5, DYRK2, EIF5, ETS2, FASTKD5, GABPB1, GADD45A, GEMIN4, GSPT2, HERPUD1, HILPDA, HMGB2, HMOX1, IER2, IER5, IGKV4-1, IRS2, JCHAIN, JUN, KAT6A, KLF10, KLHL9,
MAFF, MAPK6, MAT2A, MCL1, MSL2, MYC, NEDD9, NFATC3, NFIL3, NFKBIA, NRIP1, NUP62, NXT1, PELO, PFKFB3, PLEKHA5, PLK1, PMAIP1, PPFIBP2, PROM1, PTGER4, RAE1, RBM15, RGS1, RHOBTB3,
RRS1, SASH1, SCAF8, SELL, SEMA4C, SERTAD2, SGK1, SIAH1, SIK1, SLC19A2, SLC20A1, SLC30A1, SLC5A3, SMG8, SOX4, SUV39H1, TBP, TENT5A, TFAP2C, TGIF1, TIPARP, TMEM70, TOX3, TSC22D1, TSC22D2,
TSPYL5, TUFT1, VGLL4, WEE1, XBP1, YTHDF1, YWHAE, ZBTB10, ZCCHC2, ZFP36L2, ZNF217

Gene set: LJP006 LNCAP 3H-CGP-60474-10
